Organism: Homo sapiens
Source: Enrichr library LINCS L1000 Chem Pert
Set type: genes differentially expressed after treatment with a drug or compound
Resource: https://clue.io/

Up-regulated or higher (70):
- ATG13 (autophagy related 13)
- HSPH1 (heat shock protein family H (Hsp110) member 1)
- BAX (BCL2 associated X, apoptosis regulator)
- BAZ1B (bromodomain adjacent to zinc finger domain 1B)
- ZWILCH (zwilch kinetochore protein)
- PTK2B (protein tyrosine kinase 2 beta)
- ATRAID (all-trans retinoic acid induced differentiation factor)
- LOXL1 (lysyl oxidase like 1)
- IGHM (immunoglobulin heavy constant mu)
- SHC1 (SHC adaptor protein 1)
- ZNF10 (zinc finger protein 10)
- CEP135 (centrosomal protein 135)
- CALCRL (calcitonin receptor like receptor)
- ABR (ABR activator of RhoGEF and GTPase)
- TEX41 (testis expressed 41)
- BRCA2 (BRCA2 DNA repair associated)
- IL25 (interleukin 25)
- NRG1 (neuregulin 1)
- HGD (homogentisate 1,2-dioxygenase)
- GNRHR (gonadotropin releasing hormone receptor)
- TMEM258 (transmembrane protein 258)
- CUL4B (cullin 4B)
- OAT (ornithine aminotransferase)
- LAPTM5 (lysosomal protein transmembrane 5)
- INVS (inversin)
- WWOX (WW domain containing oxidoreductase)
- EXT1 (exostosin glycosyltransferase 1)
- HDGFL3 (HDGF like 3)
- RAD50 (RAD50 double strand break repair protein)
- ALPG (alkaline phosphatase, germ cell)
- ZSCAN2 (zinc finger and SCAN domain containing 2)
- GPR65 (G protein-coupled receptor 65)
- MELK (maternal embryonic leucine zipper kinase)
- DOHH (deoxyhypusine hydroxylase)
- MDN1 (midasin AAA ATPase 1)
- ACYP2 (acylphosphatase 2)
- APOE (apolipoprotein E)
- LIN7A (lin-7 cell polarity scaffold A)
- ZSWIM1 (zinc finger SWIM-type containing 1)
- DICER1 (dicer 1, ribonuclease III)
- CBX8 (chromobox 8)
- KAZN (kazrin, periplakin interacting protein)
- LILRB3 (leukocyte immunoglobulin like receptor B3)
- CASP10 (caspase 10)
- CREM (cAMP responsive element modulator)
- WASHC4 (WASH complex subunit 4)
- JAG2 (jagged canonical Notch ligand 2)
- MTHFD2 (methylenetetrahydrofolate dehydrogenase (NADP+ dependent) 2, methenyltetrahydrofolate cyclohydrolase)
- RAB11B (RAB11B, member RAS oncogene family)
- ITGA4 (integrin subunit alpha 4)
- GRK6 (G protein-coupled receptor kinase 6)
- APOL1 (apolipoprotein L1)
- PCDH7 (protocadherin 7)
- PRP4K (pre-mRNA processing factor kinase PRP4K)
- CYP2E1 (cytochrome P450 family 2 subfamily E member 1)
- DTL (denticleless E3 ubiquitin protein ligase adapter)
- PSG3 (pregnancy specific beta-1-glycoprotein 3)
- NCKAP1 (NCK associated protein 1)
- DDR1 (discoidin domain receptor tyrosine kinase 1)
- KCNK15 (potassium two pore domain channel subfamily K member 15)
- CYP2A7 (cytochrome P450 family 2 subfamily A member 7)
- AP1S2 (adaptor related protein complex 1 subunit sigma 2)
- IDS (iduronate 2-sulfatase)
- ATF7IP2 (activating transcription factor 7 interacting protein 2)
- KIAA0319 (KIAA0319)
- RELB (RELB proto-oncogene, NF-kB subunit)
- LLPH (LLP homolog, long-term synaptic facilitation factor)
- RNF34 (ring finger protein 34)
- RGS9 (regulator of G protein signaling 9)
- GPER1 (G protein-coupled estrogen receptor 1)

Down-regulated or lower (74):
- ARHGAP33 (Rho GTPase activating protein 33)
- S100A13 (S100 calcium binding protein A13)
- ZSCAN16 (zinc finger and SCAN domain containing 16)
- FOXF1 (forkhead box F1)
- LPGAT1 (lysophosphatidylglycerol acyltransferase 1)
- SYNE2 (spectrin repeat containing nuclear envelope protein 2)
- ADCY2 (adenylate cyclase 2)
- BLOC1S1 (biogenesis of lysosomal organelles complex 1 subunit 1)
- FKBP4 (FKBP prolyl isomerase 4)
- B9D2 (B9 domain containing 2)
- CDH17 (cadherin 17)
- ARL2BP (ARF like GTPase 2 binding protein)
- TMEM97 (transmembrane protein 97)
- PPIB (peptidylprolyl isomerase B)
- ELK4 (ETS transcription factor ELK4)
- NPRL3 (NPR3 like, GATOR1 complex subunit)
- DLEC1 (DLEC1 cilia and flagella associated protein)
- CALU (calumenin)
- CALML4 (calmodulin like 4)
- NUBP2 (NUBP iron-sulfur cluster assembly factor 2, cytosolic)
- EN1 (engrailed homeobox 1)
- CACNA1I (calcium voltage-gated channel subunit alpha1 I)
- ADAMTS7 (ADAM metallopeptidase with thrombospondin type 1 motif 7)
- GTF3C5 (general transcription factor IIIC subunit 5)
- URI1 (URI1 prefoldin like chaperone)
- GUCY1B1 (guanylate cyclase 1 soluble subunit beta 1)
- ATP8A1 (ATPase phospholipid transporting 8A1)
- HBB (hemoglobin subunit beta)
- CASP10 (caspase 10)
- CLN5 (CLN5 lysosomal BMP synthase)
- BBS10 (Bardet-Biedl syndrome 10)
- ATP2B1 (ATPase plasma membrane Ca2+ transporting 1)
- NRP1 (neuropilin 1)
- HESX1 (HESX homeobox 1)
- ZNF451 (zinc finger protein 451)
- CXXC1 (CXXC finger protein 1)
- FRZB (frizzled related protein)
- INTS3 (integrator complex subunit 3)
- ASAP2 (ArfGAP with SH3 domain, ankyrin repeat and PH domain 2)
- AK2 (adenylate kinase 2)
- AMDHD2 (amidohydrolase domain containing 2)
- ZZEF1 (zinc finger ZZ-type and EF-hand domain containing 1)
- GOLGA1 (golgin A1)
- CENPS (centromere protein S)
- CSF2RA (colony stimulating factor 2 receptor subunit alpha)
- CDC14A (cell division cycle 14A)
- PPIL2 (peptidylprolyl isomerase like 2)
- ZSCAN12 (zinc finger and SCAN domain containing 12)
- SMNDC1 (survival motor neuron domain containing 1)
- CPNE3 (copine 3)
- CLN3 (CLN3 lysosomal/endosomal transmembrane protein, battenin)
- DNAAF2 (dynein axonemal assembly factor 2)
- PPP1CA (protein phosphatase 1 catalytic subunit alpha)
- ZNF821 (zinc finger protein 821)
- CCDC81 (coiled-coil domain containing 81)
- GAL (galanin and GMAP prepropeptide)
- RAC2 (Rac family small GTPase 2)
- DSP (desmoplakin)
- APRT (adenine phosphoribosyltransferase)
- ITGB5 (integrin subunit beta 5)
- G3BP1 (G3BP stress granule assembly factor 1)
- RETREG2 (reticulophagy regulator family member 2)
- TCF12 (transcription factor 12)
- ACSBG1 (acyl-CoA synthetase bubblegum family member 1)
- ASIC2 (acid sensing ion channel subunit 2)
- GABBR2 (gamma-aminobutyric acid type B receptor subunit 2)
- MNAT1 (MNAT1 component of CDK activating kinase)
- ARHGAP35 (Rho GTPase activating protein 35)
- ARL6IP4 (ARF like GTPase 6 interacting protein 4)
- HPCAL4 (hippocalcin like 4)
- ATP2A3 (ATPase sarcoplasmic/endoplasmic reticulum Ca2+ transporting 3)
- CSNK2A1 (casein kinase 2 alpha 1)
- ITGB6 (integrin subunit beta 6)
- FOXG1 (forkhead box G1)

Set: CPC019 MCF7 6H-BRD-K88742110-10.0
